Sildenafil-300 mg/kg in Saline-Rat-Liver-5d
Rattus norvegicus, Enrichr library DrugMatrix

Set type: genes differentially expressed in rat or human cells and tissues after a compound
Resource: https://ntp.niehs.nih.gov/drugmatrix/

Up-regulated or higher (309):
Abcb11, Abcc2, Abhd14b, Acaca, Acsl4, Adh4, Adi1, Adss2, Agxt2, Ak3, Akr1d1, Akr7a3, Alad, Alas2, Alb, Alcam, Aldh3a2, Ankrd46, Apcs, Apoa1, Apoa2, Arf4, Atp5mc2, Atp5mc3, Atp5pb,
Atp6ap2, Atp6v1f, Baat, Banf1, Bcap31, Bet1, Bri3, Bsg, Btf3, Bzw1, C13h1orf115, C18h18orf32, C1qbp, C4bpa, C4bpb, C5h1orf210, C9, Ca5a, Calm2, Ccs, Cdc42, Cdk9, Ces1c, CES5, Churc1,
Cideb, Cisd1, Clns1a, Clu, Cmc1, Cmpk1, Cnn3, Comt, Copa, Copb2, Cops9, Cox14, Cp, Cpb2, Cpn1, Ctsc, Cxcl12, Cxxc5, Cyb5a, Cycs, Cyp1a2, Cyp2a2, Cyp2c11, Cyp2c22, Cyp2c6,
Cyp2e1, Cyp3a18, Cyp3a23-3a1, Cyp3a9, Cyp51, Ddc, Ddx6, Derl1, Dhrs1, Dhtkd1, Dio1, Dmac1, Dnpep, Dram2, Dusp7, Ebp, Eci3, Emc3, Enpp2, Epcam, Ephx1, Ephx2, Erlin1, Faap24, Fabp7,
Fads1, Farsb, Fcf1, Fcgrt, Fmo1, Fmo5, Ftcd, Gadd45gip1, Gamt, Gclm, Gda, Gfm1, Ghdc, Gne, Gnpnat1, Golga7, Grhpr, Gsr, Gsta2, Gstm1, Gsta3, Gstt3, Guk1, Gys2, Hacd2, Hacl1,
Hadh, Hao2, Hcrt, Herpud1, Hoga1, Hprt1, Hsd17b2, Hspa8, Id3, Idi1, Immt, Itih3, Ivns1abp, Jade1, Jkamp, Kansl2, Klkb1, Lage3, Larp7, Lias, LOC120101643, Lrp11, Lrpprc, Maf, Manba,
Manf, Maob, Marchf6, Mat1a, Mat2b, Mbl1, Mcee, Mdh2, Mgst1, Micos10, Mpc1, Mpnd, Mpst, Mrfap1, Mrpl17, Mrpl18, Mrps18b, Mrps24, Mrps5, Mrps7, Msmo1, Mtarc2, Mtch2, Myadm, Ndel1,
Ndufb11, Ndufs7, Nedd4, Nfe2l2, Nipsnap1, Nipsnap3a, Nit2, Nme3, Npc2, Npm1, Nqo1, Nr0b2, Nsdhl, Numb, P4hb, Pabir1, Pbld1, Pdcd6ip, Pdlim1, Pecr, Pemt, Perp, Pex19, Pfdn1, Pfdn5,
Pgam1, Pgrmc1, Pigr, Plg, Plpp3, Pnrc2, Pc, Pole4, Polr2c, Polr2g, Polr2i, Popdc2, Ppa1, Ppp2r1b, Ppp2r5e, Ppp3r1, Prdx1, Prl6a1, Proc, Psma1, Psma6, Psmb7, Psmc5, Psme1, Ptgr1,
Pth, Pyroxd2, Rab11a, Rarres2, RGD1561181, RGD1564906, RGD1565157, Rheb, Rmnd5a, Rnd2, Rnf128, Rnf181, Rnf5, Rnls, Rps15, Rps19, Rps20, Sar1b, Sc5d, Sccpdh, Scp2, Sdcbp, Sdf4, Sdhd, Sec11a,
Serp1, Serpina10, Serpind1, Slc10a1, Slc19a2, Slc27a2, Slc2a2, Slc37a4, Slc38a3, Slc40a1, Slco1a1, Smpd1, Snx3, Sod1, Spcs3, Spp2, Srm, Ssna1, Stap2, Stat3, Stradb, Stt3b, Sub1, SULT1C1, Sult1e1,
Tarbp2, Thada, Timm23, Timm8a1, Tm4sf4, Tmed10, Tmed2, Tmem14c, Tmem176a, Tmem205, Tmem50a, Tmem9b, Tprg1l, Tram1, Trappc13, Tspan12, Ube2b, Ubl4a, Ufsp2, Ugdh, UGT1A6, Ugt2b15, Upb1, Urah, Use1,
Uxt, Vps25, Vps29, Wbp2, Wfdc2, Xylb, Yipf5, Zfyve21

Down-regulated or lower (291):
Aadat, Abcc6, Acadl, Acads, Acadvl, Acat1, Acox1, Acp2, Acsl1, Acta2, Acyp1, Adh1c, Adhfe1, Adra1b, Adra2b, Agpat2, Agt, Ahcy, Aif1, Ak2, Akap17a, Akap4, Akr1c14, Alas1, Aldh6a1,
Amfr, Ang, Ankrd13c, Anxa2, Apoa5, Apoc1, As3mt, Asgr2, Asic3, Aspg, Tat, Atp1b1, Atp5f1a, Atp5f1c, Atp5mc1, Atp5mf, Atp6v0b, Avpr1a, Azgp1, Bach1, Bckdhb, Bmal1, Btg2, C1h9orf85, C1qa,
C1qb, C3, Ca3, Cavin3, Cbs, Ccl6, Cd14, Cd302, Cd74, Cdc50a, Cdh17, Cdkn1a, Cdo1, Cfap20, Cfi, Chchd3, Chdh, Chka, Chpt1, Cib2, Clk4, Clpx, Clta, Cmbl, Cmtr1,
Cox7b, Crot, Csrp1, Ctsh, Cyp2f4, Cyp4f6, Cyp7a1, Dcaf4, Depp1, Dexi, Dgat2, Dnase1l3, Dpm2, Ece1, Eef1b2, Eef2, Eif4a1, Enpp3, Etfb, Ethe1, F10, Fabp1, Fahd1, Fam120a, Fam162a,
Fbp1, Fbxw5, Fcna, Fetub, Fh, Fth1, G0s2, G6pc1, Gabarap, Gbe1, Gc, Gcgr, Gck, Gckr, Glod5, Glrx3, Gls2, Gnmt, Hibadh, Hmga2, Hmgb1, Hp, Hrg, Hsd17b10, HSD3B,
Hsd3b7, Hspa5, Hspe1, Icam1, Id2, Ier2, Ifrd1, Inhbe, Insig2, Ip6k1, Isca2, Kctd6, Kdelr1, Kmo, Lcat, Ldha, Ldhal1, Lipc, Litaf, LOC100125365, Lrp1, Lrp3, Lypla1, Man1a1, Map2k5,
Mfsd2a, Mgat3, Mgmt, Mif, Mrps28, Msrb1, Mtarc1, Napa, Naxd, Ndfip1, Ndufa3, Ndufa5, Ndufb7, Ndufv2, Nfib, Ninj1, Nit1, Nlgn2, Nomo1, Nop10, Notch2, Nptxr, Nr1h3, Nr1h4, Nrbp2,
Nrep, Nt5e, Nudt4, Oaf, Orm1, Osgin1, Pacc1, Pah, Papss2, Park7, Pck1, Pdcd2, Pdia3, Pex13, Pgk1, Phlda3, Pkdcc, Pmvk, Pnrc1, Polg2, Pon1, Pon2, Ppcs, Ppp1r3c, Prelid1,
Prodh1, Prodh2, Prph, Psma2, Psma5, Psmb3, Psmc2, Psme4, Pts, Pttg1ip, Pxmp2, Pxmp4, Rab5if, Ran, Rbis, Rbm8a, Rbp1, Rcl1, Rdh7, Retsat, RGD1309362, Rida, Rnase4, Rnaset2, Rnf130,
Rpl10, Rpl10a, Rpl29, Rpl32, Rpl39, Rpl6, Rps11, Rps17, Rps3a, Rps5, Rps6, Rps8, Rpsa, RT1-Da, Scarb1, Sdf2l1, Sds, Sephs2, Septin9, Serpina11, Serpina3c, Serpina3m, Serping1, Shmt2, Sigmar1,
Slc16a1, Slc25a25, Slc38a2, Slco2b1, Smad5, Son, Sparc, Ssx2ip, St3gal6, Stac3, Sult1a1, Sult2a1, Sumo3, Swi5, Tacr1, Tgm2, Tm9sf2, Tmed9, Tmem11, Tmem135, Tmem150a, Tmem223, Tollip, Tsc22d1, Tsc22d3,
Tsku, Tspan31, Tst, Txn1, Tyrobp, Uqcrh, Usp2, Vmp1, Wbp1l, Xpc, Ybx1, Zc3h15-ps3, Zfp189, Zfp354a, Zfp36l1, Zfp638
